# DActinomycin-0.06 mg/kg in Saline-Rat-Bone marrow-0.25d

Organism: Rattus norvegicus
Source: Enrichr library DrugMatrix
Set type: genes differentially expressed in rat or human cells and tissues after a compound
Resource: https://ntp.niehs.nih.gov/drugmatrix/

Up-regulated or higher (303):
Abhd8, Abi1, Abtb1, Acly, Adrb2, Akap12, Alox15, Ankrd10, Anp32e, Anxa1, Arhgap11a, Arhgdib, Arih1, Arl6ip5, Arl8b, Asic3, Atad1, Atad2, Atp1b3, Atp2b1, Atp5f1c, Atp5mc1, Atp5mf, Atp5pb, Atp5po,
Bcas2, Bnip3l, Bpgm, Brk1, Brox, Bst1, C10h5orf15, C17h6orf62-ps1, C18h18orf54, C1h11orf58, Ca2, Calm2, Canx, Capn7, Ccdc47, Ccna2, Ccnl1, Cd36, Cd37, Cd48, Cd53, Cdc25b, Cdca8, Cdip1, Cdipt,
Cdkn2c, Cept1, Cfl1, Cggbp1, Chtopl1, Cic, Clk3, Cltc, Cmpk1, Cmpk2, Cmtm7, Cnot10, Cnp, Cnppd1, Commd8, Copb2, Cox7b, Creg1, Cs, Ctnnbl1, Dazap1, Dek, Dennd5a, Derl1, Diaph1,
Dlgap5, Dnajb6, Dnajc9, Dnmt1, Dpp4, Dstn, Ebf1, Eif3a, Eif3g, Eif3h, Eif5, Emb, Eri1, Ewsr1, Fam89b, Fbxw5, Fem1b, Fgf9, Flna, Fth1, Gabarap, Galnt2, Gclm, Gdi2, Ggh,
Glcci1, Glul, Gmfg, Gpbp1, Gpnmb, Gripap1, Grk2, H2ax, H2az2, Hemgn, Hipk1, Hmbs, Hmgb1, Hmgb2, Hmgn1, Hnrnpa1, Hnrnpf, Hnrnph3, Hnrnpk, Hnrnpm, Hp1bp3, Hspa5, Ifit1, Il2rg, Ilk,
Irak1, Jchain, Kat2b, Klf6, Pnp, Lamp1, Lcp1, Ldhal1, Lgals3, Lig4, LOC120102456, LOC366772, LOC685548, Lsm12, Lsm14a, Lypla2, Lyz2, Macroh2a1, Mcm4, Mdh2, Memo1, Mki67, Mmp14, Morc3, Mpp1,
Mrfap1, Mrpl18, Mrps23, Mthfd2, Mxd4, Myh9, Ncapd2, Ncaph2, Ndel1, Ndufv2, Nedd4l, Nfe2, Cbfb, Nlrp6, Nnt, Npm1, Npy, Nup210, Nxt1, Ogt, Ostf1, Papolb, Pcbp1, Pdia3, Pdlim1,
Pgap6, Pkib, Pnrc2, Polr2g, Pon2, Ppm1a, Ppp1cb, Ppp2ca, Prdx1, Prdx2, Prim1, Prpf39, Psmb7, Psmc1, Psmc2, Psme2, Ptcd3, Rab27a, Rack1, Ranbp9, Rb1, Rbbp7, Rbm10, Rbm39, Rbm8a,
RBMXRT, Rere, Resf1, Rfc3, RGD1561181, Rhog, Rnasel, Rnaset2, Rnf10, Rpia, Rpl10, Rpl10a, Rpl12, Rpl23, Rpl29, Rpl32, Rpl39, Rps11, Rps15, Rps17, Rps19, Rps3a, Rps5, Rps6, Rpsa,
Rraga, Rsad2, S100a9, Sdcbp, Sdf4, Sec23b, Selenow, Sephs2, Sfpq, Shmt2, Sit1, Slc38a2, Sltm, Smim14, Smim7, Snrnp27, Snrpel1, Snw1, Snx3, Son, Spcs3, Sptbn1, Srgn, Srsf11, Srsf5,
Stk10, Stk38, Stmn1, Sub1, Supt16h, Syvn1, Tacc3, Tardbp, Tbce, Tcp1, Tcp11l2, Tfrc, Tln1, Tln2, Tmcc2, Tmed2, Tmed9, Tmem14c, Tmem222, Tmpo, Top1, Topbp1, Tpt1, Trak2, Tspan8,
Ttyh3, Tuba1b, Tubb5, Txn1, Txnip, Uba2, Ube2b, Ubr7, Uqcrc2, Uqcrh, Urod, Use1, Uso1, Usp3, Usp32, Vamp4, Vdac3, Vim, Vwf, Wapl, Wdr26, Wipf1, Xpo7, Ybx3, Zfp260,
Zfp36l1, Zfp36l2, Zfp638

Down-regulated or lower (297):
Mmp2, Tubb4b, Alas2, Dusp2, Mov10, Tusc3, Pcsk7, Sert1, Cotl1, Dohh, Capn15, Lage3, Arhgef7, Mmp9, Med25, Lrba, Rhoc, Lrrfip2, Fcf1, Arap1, Col10a1, Pts, Arf5, Sf3b2, Mif,
Brd2, Khk, Ccng1, Sh3bgrl3, Srrm1, Cyb5a, Pld2, Glod5, Pabir1, Rapsn, Ppa1, Tp53, Hk1, Slpi, Ppm1f, Wbp2, Vdac2, Adra1b, Syk, Ypel3, Smco4, Serpina3m, Nptxr, Alpk3, Ldha,
Srrm2, Clcn1, Slc7a7, Slc6a18, Tbca, Psmb3, Hspe1, Prph, Gldc, Slc7a9, Psmb9, Cxhxorf38, Nup93, Pold4, Cndp1, Psmb10, Cyp1b1, Rrp7a, Kmt2b, Shisa5, Ncln, Hmgn3, Src, Ppp1r18, Mgst1,
Atp1a3, Spp1, Adra2b, Adora3, Foxa3, Pkd2, Farsb, Ppp1ca, Rai14, Spc24, Gstp1, Numb, Ubxn6, Ibsp, Hdac1, Alad, Mrps24, Cstb, Plac8, Rgr, Spon2, Stx1b, Setd1a, Pmvk, Ddx27,
Ccl6, Prpsap2, Mag, Amigo3, Git2, Inpp5f, Lrg1, Kansl3, Tor1aip1, Hal, Esd, Dhrs1, Or7a38e, Utp3, Selenop, Mbd3, Nsun2, Hspa8, Fermt3, Emc6, Gadd45a, Aif1, Papss1, Tpsb2, Ctdsp1,
Rbpms2, Popdc2, Tnf, Tnc, Tfdp1, Maf1, Fzd5, Nrbp1, Btf3, Hpn, Banf1, Zranb3, Sparc, Habp4, Echdc2, Slc66a2, Gpsm3, Bach1, Slc14a1, Padi3, Pip5k1c, Prf1, Cnot2, Mcpt1, Kcna2,
Sms, Grn, Copa, Odc1, Fmnl1, Nlgn2, Psme1, Pcolce, Erp29, Psma5, Ccr5, Tyrobp, Mta2, Atp13a1, Cib1, Atp5f1d, Atp5mc3, Pycard, Polr2i, Cnn2, Atp6v0b, Cish, Orm1, Lamtor1, Gars1,
Ppp3ca, Hopx, Gata1, Isyna1, Minpp1, Map2k5, Ube2l3, Ppp1r9b, Ube2v2, Gss, Scn4a, S100a4, Lgals3bp, Ints13, Faap24, Asxl1, Lsp1, Ucp2, Fcgrt, Col9a2, Ccnk, Thpol1, Pth2r, Usf2, Zfand6,
Clk4, Mob2, Kmt5c, Tnfsf12, Pecr, Pcyt1a, Triobp, Acp5, Rnf114, Cenpt, Nkg7, Stap1, Otud3, Deaf1, Hcfc1r1, Isca2, Vps51, Ptprj, Tacr1, Cxcl12, Dusp7, Slk, Mgat1, Dennd4b, Apoa1,
RGD1563521, Cavin2, Pola2, Smad5, Guk1, Gpx3, Tmem176a, Vps29, Ndufb8, Gtf2b, Cyb561a3, Gpc1, Rpl6, Hmga2, Pan3, Abtb2, Gnb1, Med1, Bsg, Arrdc1, Pik3cd, Dapk1, Arhgap8, Stmp1, Ptpa,
Cnpy3, Abcb10, Baz1b, Dut, Larp4b, Rnps1, Cd74, Fcna, Gsta2, Nudt3, Atp6v1c1, Katnbl1, Sars1, Akap4, Hmox1, Exoc3l4, Usp5, Psmd3, Cc2d1b, Pitpnm1, Ywhag, Srd5a3, Unc119, Inhbe, Ppp4r3a,
Sumo3, Vipr1, Hrg, Churc1, Pcmtd2, Tmem256, RT1-Da, Mgat3, Trrap, Msrb1, Id3, Pgam1, Clybl, Adora1, ARD1, Mrps5, Chst10, Pklr, S100b, Hdgfl2, Tmem50a, Prkag1
